Organism: Homo sapiens
Source: Harmonizome dataset LINCS L1000 CMAP Signatures of Differentially Expressed Genes for Small Molecules
Set type: small molecule perturbation
Association: gene-small molecule associations by differential expression of gene following small molecule perturbation
Measurement: gene expression by L1000 assay

Increased expression (82):
- BTG2 (BTG anti-proliferation factor 2)
- MAFF (MAF bZIP transcription factor F)
- HAPLN1 (hyaluronan and proteoglycan link protein 1)
- PLPP3 (phospholipid phosphatase 3)
- KLF4 (KLF transcription factor 4)
- NFKBIA (NFKB inhibitor alpha)
- PPP1R15A (protein phosphatase 1 regulatory subunit 15A)
- CYTIP (cytohesin 1 interacting protein)
- IER3 (immediate early response 3)
- IL6 (interleukin 6)
- PTGS2 (prostaglandin-endoperoxide synthase 2)
- CD69 (CD69 molecule)
- TOB1 (transducer of ERBB2, 1)
- SCGB2A1 (secretoglobin family 2A member 1)
- BTG1 (BTG anti-proliferation factor 1)
- AREG (amphiregulin)
- NNMT (nicotinamide N-methyltransferase)
- ZFP36 (ZFP36 zinc finger CCCH-type)
- ZFP36L1 (ZFP36 like 1 zinc finger CCCH-type)
- CSF2RB (colony stimulating factor 2 receptor subunit beta)
- CTH (cystathionine gamma-lyase)
- PMAIP1 (phorbol-12-myristate-13-acetate-induced protein 1)
- XBP1 (X-box binding protein 1)
- GDF15 (growth differentiation factor 15)
- NEAT1 (nuclear paraspeckle assembly transcript 1)
- INSIG1 (insulin induced gene 1)
- WLS (Wnt ligand secretion mediator)
- SLC2A3 (solute carrier family 2 member 3)
- NFIL3 (nuclear factor, interleukin 3 regulated)
- IFRD1 (interferon related developmental regulator 1)
- ID1 (inhibitor of DNA binding 1)
- AKR1C3 (aldo-keto reductase family 1 member C3)
- FOSB (FosB proto-oncogene, AP-1 transcription factor subunit)
- IER5 (immediate early response 5)
- FTH1 (ferritin heavy chain 1)
- TPBG (trophoblast glycoprotein)
- BTG3 (BTG anti-proliferation factor 3)
- CD55 (CD55 molecule (Cromer blood group))
- RGS1 (regulator of G protein signaling 1)
- DUSP2 (dual specificity phosphatase 2)
- BHLHE40 (basic helix-loop-helix family member e40)
- CDKN1A (cyclin dependent kinase inhibitor 1A)
- KLF9 (KLF transcription factor 9)
- PER1 (period circadian regulator 1)
- CXCL2 (C-X-C motif chemokine ligand 2)
- TRIB3 (tribbles pseudokinase 3)
- TNFAIP3 (TNF alpha induced protein 3)
- SIK1 (salt inducible kinase 1)
- SLC38A2 (solute carrier family 38 member 2)
- FOLR1 (folate receptor alpha)
- LARP6 (La ribonucleoprotein 6, translational regulator)
- AMIGO2 (adhesion molecule with Ig like domain 2)
- DDIT4 (DNA damage inducible transcript 4)
- SLC5A3 (solute carrier family 5 member 3)
- CCNG2 (cyclin G2)
- TSC22D3 (TSC22 domain family member 3)
- CXCL3 (C-X-C motif chemokine ligand 3)
- CMAHP (cytidine monophospho-N-acetylneuraminic acid hydroxylase, pseudogene)
- SGK1 (serum/glucocorticoid regulated kinase 1)
- FBN2 (fibrillin 2)
- RGS2 (regulator of G protein signaling 2)
- KCNK1 (potassium two pore domain channel subfamily K member 1)
- SRGN (serglycin)
- PHLDA1 (pleckstrin homology like domain family A member 1)
- INHBA (inhibin subunit beta A)
- ATF3 (activating transcription factor 3)
- PTX3 (pentraxin 3)
- SLC39A8 (solute carrier family 39 member 8)
- TIPARP (TCDD inducible poly(ADP-ribose) polymerase)
- PDGFC (platelet derived growth factor C)
- NAMPT (nicotinamide phosphoribosyltransferase)
- CXCL14 (C-X-C motif chemokine ligand 14)
- SQSTM1 (sequestosome 1)
- NR4A2 (nuclear receptor subfamily 4 group A member 2)
- RETREG1 (reticulophagy regulator 1)
- SDC4 (syndecan 4)
- 1060P11.3
- VEGFA (vascular endothelial growth factor A)
- DDIT3 (DNA damage inducible transcript 3)
- HERPUD1 (homocysteine inducible ER protein with ubiquitin like domain 1)
- JUN (Jun proto-oncogene, AP-1 transcription factor subunit)
- DUSP1 (dual specificity phosphatase 1)

Decreased expression (17):
- ALDH3A2 (aldehyde dehydrogenase 3 family member A2)
- BIK (BCL2 interacting killer)
- CALD1 (caldesmon 1)
- CD99 (CD99 molecule (Xg blood group))
- CHGB (chromogranin B)
- CHL1 (cell adhesion molecule L1 like)
- CKAP4 (cytoskeleton associated protein 4)
- CST6 (cystatin E/M)
- IQGAP1 (IQ motif containing GTPase activating protein 1)
- PEBP1 (phosphatidylethanolamine binding protein 1)
- PI3 (peptidase inhibitor 3)
- SCG2 (secretogranin II)
- SELENOP (selenoprotein P)
- SERPINF1 (serpin family F member 1)
- SPON2 (spondin 2)
- TMEM158 (transmembrane protein 158)
- TYRP1 (tyrosinase related protein 1)

Set: BRD-A98283014_C3930_PC3_6.0_h_10.0_um
